BRD-K88510285_B675700.cdx_A375_6.0_h_0.04_um
Homo sapiens, Harmonizome dataset LINCS L1000 CMAP Signatures of Differentially Expressed Genes for Small Molecules

Set type: small molecule perturbation
Association: gene-small molecule associations by differential expression of gene following small molecule perturbation
Measurement: gene expression by L1000 assay

Increased expression (61):
1060P11.3 ASNS ATF3 ATF4 BAG3 BTG3 CDKN1A CRABP2 CTH CXCL8 DDIT3 DDIT4 DNAJB1 DNAJB4 DNAJB6 EIF5 EPRS1 EZH2 FAS GARS1 GUSBP11 HIRA HMGCS1 HMOX1 HSPA1A
HSPA4L HSPA5 HSPA6 HSPH1 IER5 IFRD1 JUN LGALS8 LTB MAOA MAP1LC3B MARS1 OSER1 P4HA2 PCK2 PMAIP1 PPP1R15A PSAP PSAT1 RCBTB2 RGS2 RHOB RIOK3 SAT1 SERPINH1
SLC3A2 SLC7A11 SRGN TARS1 TMEM268 TRIB3 TXNL4B TXNRD1 UBB UBE3C XBP1

Decreased expression (47):
GPX3 CCNF DAG1 CRIP2 PNMA2 SMAD3 MFAP5 PRSS23 TM4SF1 RARRES1 ADAMTS1 FZD7 DKK1 HES1 PHLDA1 ADGRE5 TNS3 APOLD1 CCND1 HMGA2 JADE2 MYBL1 SLC26A2 TGFBR2 MOK
ZCCHC24 SLC4A4 IFITM1 AURKA DARS1 ERBB3 TNC NDN CD9 LGALS3BP NTM RRS1 IGFBP3 TPM1 EDNRB ALCAM AREG IGFBP7 FOXD1 NT5E ITGA6 MIA
